LJP006 SKBR3 24H-afatinib-0.37
Homo sapiens, Enrichr library LINCS L1000 Chem Pert

Set type: genes differentially expressed after treatment with a drug or compound
Resource: https://clue.io/

Up-regulated or higher (44):
ABCG1 AIF1 AMACR AUTS2 C6orf62 CADM1 CALB1 CD163 CD55 CD9 CFD CRYBG1 DAB2 DEPTOR DKK3 DSE EXPH5 FMO5 GALNT6 GUSBP3 H2BC5 HBP1 IFITM1 MGLL MVP
MXI1 MXRA5 NPEPL1 PPM1A PRKAR2B PXDN RCBTB2 SAMSN1 SCARB2 SELENBP1 SELENOP SLC31A2 SULT1A1 SYNJ2 TFAP2A TNFSF10 TPBG TST TXNIP

Down-regulated or lower (52):
SLPI, CCND1, DEPDC1, CYP1B1, CXCL8, ODC1, EGR2, PTTG1, KRT13, TUBA4A, BST2, DBF4, ATAD2, GPX3, AKR1B10, FOXM1, CXCL1, UBE2S, KRT6A, UBE2C, HOPX, CHPT1, MAMLD1, CDC25A, KRT14,
IL1RN, FOXG1, PLK1, MYBL2, NMB, HMGCS1, PTGDS, RRM2, ANP32E, SPHK1, CCL2, TRIP13, HSPH1, KRT6B, CCNA2, AURKA, CDKN3, GNAS, PPIF, IDI1, RGCC, CKS2, CD24, PBK, CDK1,
PFKP, GEM
